Organism: Homo sapiens
Source: Harmonizome dataset CMAP Signatures of Differentially Expressed Genes for Small Molecules
Set type: small molecule perturbation
Association: gene-small molecule associations by differential expression of gene following small molecule perturbation
Measurement: gene expression by microarray

Increased expression (98):
MUC3B KCNS1 BTG2 RANBP3 LOC390998 BCCIP VPS13D SLC43A1 SHMT1 IL17RB TNK2 GJD2 XYLT2 ATG13 NIPAL3 SIRAL2 RPS28 PIEZO1 ATG4B SH3BP2 ETS2 KPNA6 AVPR1B TMEM97 FURIN
ADISSP ARHGAP32 RUSC2 CDC42EP2 FOXN3 PCIF1 THRB IRF9 CCN3 SLC1A4 KLHL3 DKFZP586I1420 GIT2 SLC12A4 IFIT2 MZT2B ACBD4 MARK4 RETREG1 BBLN C2CD2L FBXO9 CD80 NRBP1 LOC647070
SERPINH1 PDK3 NPPA CHMP6 ST6GAL1 CXADR PIM2 R3HCC1 TMEM8B SMG5 SIK2 CHRNB3 GSK3A GOLGA8B RNF126 BLMH MECP2 LRP3 TRIM2 CBX5 PIM1 RECQL5 IL1RN CADM3 KLF6
NSUN5P1 MRPL57 RAB4B CDC42EP1 MYL9 TSHB HMOX2 MYL10 MSH3 ZNF821 N4BP1 LTBP3 LRRC14 CACFD1 USP34 NKIRAS2 WSCD1 GAB2 DHX34 BRF1 APH1B TRAF6 TNFSF13

Decreased expression (99):
TTI2, FAF1, KIF18A, PRELID3B, PGCKA1, SNTA1, CENPQ, TRIM5, SHROOM2, LZTR1, DAAM1, ELAVL2, OSTF1, CXCL6, PARG, DNMT3B, OR7E156P, GTF2F2, JAM3, MMACHC, SLC39A1, FUBP3, SLC22A4, EIF2AK2, H2AC25,
EEIG1, TBCCD1, MICU2, MBD5, PCDHGB5, AZI2, DNAJB6, ZNF430, NEDD8, KLF7, GPATCH2, SERINC1, FAM3C, YRDC, HMGB3P1, ODR4, BAHD1, PAQR3, FOXA1, RAI14, WDR7, ZMYM3, LINC00339, RRN3, HPS6,
ACTL6A, SDHAF3, RAPGEF6, NAA50, MEX3C, PTBP2, ANKRD46, ACSL4, RPL23AP32, PRRG1, C1GALT1, CHORDC1, MOB3B, STIMATE, KCTD15, CHRNB2, QTRT2, CASP7, ZNF468, CKB, CRY1, ACTG2, USP8, EXOC5, ENTR1,
P3H1, EZH2, AHR, OXR1, ARFGAP3, FBXO46, DOCK1, DLEU2, CPOX, KRT75, STK16, CASP8AP2, SLC4A2, TTF2, SMS, CYB5R4, ZNF189, MORC3, ZNF106, AP1B1, HMG20A, POU2F1, TULP4, PCNX4

Gene set: cinchocaine-1889
